GPR115 knockdown 96h PC3
Homo sapiens, Enrichr library L1000 Kinase and GPCR Perturbations

Set type: genes differentially expressed after knockdown, knockout, mutation or overexpression of the named gene
Resource: https://clue.io/

Up-regulated or higher (300):
MTNR1B, MCM4, FUBP1, KCNJ5, DMTF1, RAB4A, LDHA, THEMIS2, GALR3, THOC1, ERBB3, KCNA1, ACTG1, NPHP1, DNAH3, BMP3, APOL5, NAGA, KDSR, CDK5R2, ZNF248, KRTAP1-1, LOC389906, CA7, MAP1A,
HPCAL4, MS4A12, MCOLN3, STAP2, ST3GAL2, GCHFR, CACNA1G, FUCA1, GEMIN8, CEP250, RET, FUT3, SFRP5, ACTA2, NKAPD1, SORBS2, TAF9B, OSBP, ZNF362, NSD3, ARFGAP3, PLXNA1, P4HA2, SLC35A1, HFE,
SSX3, GRK5, TRPV5, MGAT3, ANKRD10, LOC100130741, MUC13, ENAH, SAFB2, SEMA6B, NRIP2, RARB, USP29, FAM32A, SMC6, NPR3, CRB1, USP22, DISC1, GLRA2, CDK3, QTMAN, LRRN2, GLUD2, EIF2B5,
C1orf35, KRT32, ECH1, ZKSCAN1, PAK2, C1orf105, CZIB, TMEM143, STAT3, CAT, TBPL1, PHLDA2, ETV3, PRKG2, SERPING1, GOLGA4, GTF2B, HS3ST1, RBM15B, AFDN-DT, ZFP2, ZC3H12A, GDAP1L1, PDYN, BARX1,
ASH1L, IFT56, FRMD1, MAS1, BTNL2, CDK5, TCP10L3, PTMS, ACOT11, TAF12, ZNF337, PSMB1, MKNK1, SLCO1A2, TRPM3, HP, H3C8, ARHGAP17, RRS1, IL6, PRPF4, RBM12B-AS1, KCNJ10, OR10J1, CHMP5,
PRDM11, MTHFR, GNAO1, PASK, OR7E47P, DEDD, GPR6, SOX4, MBL1P, SCMH1, B4GALT1, H3C10, CLDN11, KCNMB3, PRX, TLN1, ZFP36, SLC25A23, TP53BP1, NGLY1, CCNG2, GNAQ, CAMK1D, SLC9A3, PGAP3,
RUNDC3B, PSMD5, NHLH1, ZNF580, RAP1GAP, SLC6A6, UNC45A, LDAF1, TINF2, RBFOX1, ZNF32, CARM1, GATA1, IRF2, PIP4K2B, TNPO3, RYK, LRP1, TRIM33, CHTOP, LCT, OGA, KIFC3, ATG12, UNKL,
SSX7, ECE2, GFRA3, FSCN1, TRAF6, ADAM2, COPS7A, YEATS2, SLC27A2, HSPA12A, SCFD1, EIF3H, AHCYL2, ARHGAP19, TAS2R3, LRRFIP1, ASPSCR1, CD4, TIMP2, JRK, DCAF13, GTF3C3, LAGE3, UBE2Z, RPL3,
GPR176, CTNNBL1, PPARD, AGER, INPP5D, FER1L4, DIAPH2, KRT31, TRIM31, PPIP5K1, ARMC7, IL18BP, KIR3DX1, FNBP4, BLCAP, SEMA7A, DGKG, DUSP21, C1QB, INSL5, SLC25A38, HCN4, MYCBP, MARK1, HNRNPK,
DMBT1, PRPSAP1, RNF122, ZSCAN9, GTF3C5, CHRM3, SPI1, PRKAB1, STK10, FRMD8, MAP2K5, ZC3H7B, PLA2G10, WRNIP1, RUNX1, AZIN1, CRYGA, DAXX, ZNF606, SPATS2, GABRQ, MASP1, AKAP7, POFUT2, HSD17B4,
DRD2, TP53I11, PMFBP1, TNPO2, DGCR6L, AGGF1, NTNG1, ARL4D, ZNF221, TULP2, ABL1, CEBPD, PDE5A, RBM4B, METTL5, CCDC85B, RRP8, GTF2H3, MITF, PCDHB1, NME5, HES1, PLEKHA8P1, CHRNA6, TADA2A,
PROP1, PHKB, ARAP1, SEC14L3, ASCL3, LIPA, ADAM30, SLC25A12, MC2R, NOD1, BCL3, LPIN1, KATNIP, HRH3, HS2ST1, COL4A1, SLC24A1, TMSB10, MMP24, MYBPC3, VWA7, CSPP1, CELF1, FIG4, FAM114A2

Down-regulated or lower (300):
NCLN YY2 TOP3A PGRMC1 F5 MT1G OMP COQ6 MOXD1 HSPA9 CMKLR2 CLASP2 PTTG1 HIC1 RPA1 GTF3A PSMD12 CNPPD1 PSMD7 BRD7P3 CHRNA4 DDX43 AKR7A2 MCM3 RPL13P5
GFRA1 ZNF613 RCHY1 CPTP TIPARP METTL16 PPP2R5E STX7 DHX58 IRAK3 CYP2C19 CHD2 PTPN21 ACSM1 DUSP3 AZGP1P1 POLR2E CHST3 TARBP2 ALOX12B OAZ3 GTF3C2 TGM5 ANAPC13 ONECUT1
KRT37 RPS13 BUB1 SPTBN4 IGHG1 KIAA0040 MC5R CKS2 NUDT11 OSM HSDL2 GAPVD1 APBB1 ILK MGST3 TAF7L RPL23A STEEP1 H2AZ1 ZNF276 NAA38 DESI1 NOC4L MED27 VAV2
PUM2 MIR622 RTL10 MYL9 SLC6A4 NEMP1 TMPO CREB1 TNP1 HMG20B NUDT3 CDC27 GLE1 TTBK2 SLC49A3 PFKFB4 LAMC3 SLC5A5 EMILIN2 PCDHA10 HBP1 RPL13A RABEP2 HRH1 RECQL5
FAAP24 LRRC37BP1 SLC35E2B KDM4D UBAP1 KDM8 BMX CDC42 SULT2B1 PIN1 LY6G6C PAX4 IFRD1 MNAT1 SH3TC2 PTGER3 TIMP1 MCPH1 GAB2 FXN KCNC3 ABHD6 TBC1D29P CAPN10 RPS12
AVPR1B TIMM9 PTPRE CENPT CCDC88C EMC1 FAM76A SLTM E2F1 IAPP HIRIP3 MAPKAPK3 RTEL1 UBXN8 IL1RAPL1 ERC1 TMEM50A RAD54B AP1B1 DMAC2 IL1RAPL2 NUP98 MTHFSD CRY2 PHKA1
ZNF623 RBMY2FP KXD1 MOB1A TTC39A PCDHGC3 BBS7 GPAA1 EXOG IFNA10 IL36G TBXA2R DUSP14 MOS PIK3R4 UFC1 CHAC1 TREX2 ST8SIA4 ERGIC2 IRGC ITSN1 TENM4 KCNG2 RPS29
TBC1D13 LSM2 NTN1 RTF2 SAP30L SMAD4 PPP1R37 KLHL22 LCE2B ATP5MC3 GIP CCL24 LARP4 EPYC RBM7 KANSL1L LGALS14 KCNK10 TDRD1 MTOR MAU2 RPL7A KCNK15 ODZ3 RPLP1
KRTAP2-4 RPS18 NPAT PPM1A CENPA RETREG2 CDKL5 ZNF34 PON3 ZMYM5 MRPS2 GMPPB POLRMT CEP112 COX8A CNGB3 SDHB CYP2A7P1 ZNF821 ESYT1 GAN NMT1 NDUFAF5 PRMT2 EFCAB14
RPL32 AMOT COX10 LBR NPM1 GTF3C4 BCL7A PAWR NCBP1 DEPDC1 DERL2 FGF16 BIRC3 RPS27 DDX28 ZNF668 POMT2 RALA SETD4 ZNF385D FKRP PRSS50 TMEM80 MIA2 OR7E19P
KPLCE SGCB POLR2K RPS16 AVPR1A KCNK7 SPAG7 DNASE1 ZDHHC18 ROBO4 KLK14 GNL3LP1 H2AP TLCD3A ZNF813 PRDM5 ZEB1 SKIC8 ARAP2 ADAMTS3 MAPK4 CDCA3 KRT34 GABPB1 LOC100287483
CISD1 BAAT RBM19 CDC42EP2 ASNS SPPL2B ADAM12 SZT2 CST8 ADAM5 CSK ALOXE3 AMPH PRIM2 KCTD9 AIMP1 LRRC20 INTS15 EXTL3 TEDAR RPLP0 CYBB ZNF671 JMJD6 DMAC2L
